Gene set: LJP006 HT29 24H-palbociclib-0.37
Species: Homo sapiens
Database: Enrichr library LINCS L1000 Chem Pert
Set type: genes differentially expressed after treatment with a drug or compound
Resource: https://clue.io/

Up-regulated or higher (91):
IDS ALDH3B1 TGFBI CYP4B1 RAP1GAP SERPINB6 SERPINA1 FAM13A ZBTB18 TNFRSF10B SH3YL1 GSAP GPX2 PON2 AMIGO2 RPS4Y1 GLRX FAM162A LGALS3 TSPAN8 CTSC PROM1 TSPAN31 TMEM134 ANXA4
SLC12A2 TCF7L2 VDAC1 SLC67A1 SCYL3 NCK1 GATA3 IFI27 CD46 CTSE ZNF91 FOLR1 MME IARS2 PAN2 GLS IGFBP7 RARRES1 CCND1 OFD1 PIK3IP1 LXN SOX9 RAB9A GSN
WFS1 TSC22D1 SAT1 TGFBR2 CYFIP1 IQGAP2 ABCC3 EFNA1 IGBP1 SIDT2 TOX3 CD55 ACSF2 TTC3 RNF128 ADIRF FUCA1 CTSS ARL6IP5 TMPRSS2 HNMT HBB ASAH1 BNIP3L STN1
FBP1 RAB20 RFX5 LYZ CST3 CTSB SPATA20 MVP TXNIP SCD CRYL1 TMC5 DDIT4 SLC2A6 SMPDL3A TSC22D3

Down-regulated or lower (195):
AEBP1, AKR1B10, ANP32E, APOBEC3B, ASF1B, ASPM, ATAD2, AURKA, AURKB, BARD1, BIRC5, BRCA1, BTG3, BUB1, BUB1B, CA2, CBX5, CCNA2, CCNB2, CCNE2, CCNF, CD24, CDC20, CDC25A, CDC25B,
CDC45, CDC6, CDC7, CDCA3, CDCA4, CDCA8, CDK1, CDKN2C, CDKN3, CDT1, CENPA, CENPE, CENPF, CENPM, CENPN, CENPU, CEP55, CHEK1, CIT, CKS1B, CPE, CRABP2, CSRP2, CXCL12, DBF4,
DEPDC1, DHFR, DKK1, DLGAP5, DNA2, DNAJC9, DONSON, DSCC1, DTL, E2F8, ECT2, EREG, ESPL1, ESR1, EXO1, EZH2, FANCG, FANCI, FBXO5, FEN1, FOXM1, FST, FUS, GAL, GINS1,
GINS2, GMNN, GTSE1, H2AX, H2AZ1, H2AZ2, HELLS, HJURP, HMGB2, HMGB3, HMMR, HNRNPH1, ID1, KIF11, KIF14, KIF15, KIF18A, KIF18B, KIF20A, KIF23, KIF4A, KIFC1, KPNA2, KRT5, LAMP5,
LAPTM4B, LBR, LMNB1, LMNB2, MAD2L1, MCM10, MCM2, MCM4, MCM5, MCM6, MCM7, MDK, MELK, MKI67, MSH2, MYBL1, MYBL2, NCAPD2, NCAPG, NCAPG2, NCAPH, NDC80, NEIL3, NEK2, NELL2,
NEMP1, NETO2, NIBAN1, NMU, NREP, NSD2, NUSAP1, OIP5, PBK, PCLAF, PCNA, PEG10, PIMREG, PLK1, PLK4, PLP2, POLE2, PRC1, PRIM1, PRKAR2B, PSIP1, PSRC1, PTTG1, RACGAP1, RAD51,
RAD51AP1, RANBP1, RBP1, RFC2, RFC3, RFC4, RFC5, RRM1, RRM2, S100A7, SERPINB2, SHCBP1, SKA1, SKP2, SLC7A5, SLPI, SMC2, SMC4, SPAG5, SPC25, SPDL1, SPINK5, STMN1, TACC3, TIMELESS,
TK1, TMPO, TMSB15A, TOP2A, TPX2, TRIP13, TRMT5, TROAP, TTK, TUBB4B, TYMS, UBE2C, UBE2S, UBR7, UCHL1, USP1, WDR76, XIST, YKT6, ZWINT
